# NFYB KD MOUSE GSE56838 CREEDSID GENE 1342 UP

Organism: Mus musculus (genes given as human orthologs)
Source: ChEA3 benchmark signatures
Content: genes that go up after a single transcription factor is knocked out, knocked down or overexpressed (GEO study)

Genes (231):
ACTA1, ACTA2, ACTC1, ACYP2, ADGRL2, AHNAK2, AMOTL2, ANXA1, ANXA3, ANXA8, AP1S3, APELA, ARAP2, ARG2, ARHGEF26, ASB13, BMI1, BTBD18, BTG2, BTLA, CALCR, CALD1, CCDC122, CCDC158, CCDC86,
CCN1, CCN2, CCNG1, CD109, CD200, CD34, CDH9, CDKN2A, CDKN2B, CENPM, CEP170B, CGREF1, CITED1, CLDN6, CLDN7, CNN2, COCH, COL11A1, COL5A2, COLEC12, COMMD3, CPEB1, CPEB2, CPT1C, CRABP2,
CRELD2, CRIP2, CRLF1, CRYGB, CRYGD, CSRP1, DCAF12L1, DCXR, DDAH1, DDIT4L, DDX4, DMKN, DMRTB1, DUSP4, EEIG2, EI24, EIF5A2, ELOVL4, EN2, EOMES, FAM162B, FAM171B, FAM217B, FAT1, FGFBP1,
FGFBP3, FHIT, FLNA, FMR1NB, GADD45G, GBP2, GBP3, GCA, GCM1, GPAT3, GPC4, GRHL3, GRIP1, GSTO1, GULP1, GYG1, HACD2, HMGCLL1, HOMER3, HSDL1, HSF5, ID1, ID3, IDH3G, IL17B,
IL33, ILK, INSM1, IRGM, IRS2, ITGA8, JUN, KBTBD3, KHDRBS3, KLF7, KLHL42, KRT18, KRT8, L3HYPDH, LDOC1, LHFPL6, LPAR4, LPAR6, LPP, LTB4R2, LY96, MAP7D2, MCAM, MLANA, MLF1,
MOXD1, MS4A10, MYL9, NDN, NEFH, NFYC, NMNAT1, NRK, NSMAF, NUDT10, NUDT11, OTX2, PAM, PARM1, PARVA, PCDH8, PDE3B, PDPN, PDZRN3, PERP, PFN2, PGAP4, PHLDA1, PHLDA3, PHLDB2,
PIM2, PLA2G4A, PLIN2, PM20D2, PMAIP1, POLR2A, PPP1R36, PRKD1, PROM1, PRTG, PTGS2, PTPN14, PXDN, PYURF, RB1, RBM46, RBMS1, RBP1, RIMS1, RIPK4, RLN1, RNF128, RNF169, RNF217, RPRM,
RTKN, S100A6, SACK1H, SALL2, SCAND1, SCML2, SDC4, SELENOP, SERPINE2, SERTAD4, SFN, SH3BGRL, SHANK3, SLC25A24, SLC25A31, SLC26A2, SLC27A3, SLC35F1, SLC40A1, SLITRK4, SMAD6, SMYD2, SNRK, SNX25, SOHLH2,
SOS2, SOX11, SRSF12, ST14, ST6GAL2, STBD1, SYCP1, SYCP2, TAF7L, TAFA5, TAGLN, TCHH, TDRKH, TENT5C, TEX12, TEX15, THBS1, TM6SF1, TMEM150A, TMEM59L, TOX3, TPM1, TPM4, TRAM1L1, TRIM68,
TSPAN2, TSPAN6, TUSC1, UBTFL1, VOPP1, WDR35
